Silenced gene: NFKBIB
Species: Homo sapiens
Database: CM4AI KOLF21J CRISPRi Gene Perturbation Atlas, Harmonizome

Up-regulated genes (204):
ABCD2 ADAM18 ANGPTL4 ANKRD55 ARL14EPL ASB12 B3GAT2 B3GNT9 BCL6 BDKRB2 BIN2 BIRC6 BNIP5 BTNL2 C1QL3 C20orf173 C2orf66 CACNA1S CATIP CATSPER4 CD53 CD68 CD86 CD8B CDKN2B
CEP57L1 CES4A CFAP107 CFAP99 CFB CGAS CHIA CHIC2 CIMAP1B CLEC19A CLEC6A CLPSL1 CST11 CST5 CTAGE4 CYP26C1 CYP3A7 DAGLA DDAH1 DDIAS DGKZ DNM1 DPEP2NB DUOXA1 DUSP29
ECHDC2 EDAR ELF5 ELOC ELOVL3 EPCIP FAM186B FAM81B FCN3 FGF7 FGF9 FUT5 GALNT5 GCNT3 GGTA1 GOLGA8T GPATCH2L GPBAR1 GPR68 GPS1 GSTM5 GUCY1A1 H2BC17 HAL HAPLN2
HIC1 HK3 HNMT HOPX HSD3B7 ID3 IHO1 IL12RB1 ITGAM ITIH2 KAT7 KLC4 LDHC LEF1 LEUTX LHX6 LMO1 LOC107986837 LPO LRRC10B LRRC31 LRRC73 LRRN4 LY6K LY96
LYPD5 MAP1LC3C MAP3K14 MIOX MOB1B MPP4 MR1 MSMP MUC22 MUC5B MYMK MYO7B MYOT MYZAP NANP NDP NGB NPFFR1 NPIPB8 NR1I3 NUGGC NUP37 NXPE1 OR10A2 OR2A1
OR2AT4 OR52A5 OR52H1 OR5V1 OVOL1 OVOL3 OXGR1 PCDHA2 PCDHGB4 PHF19 PKD2 POLH PON1 POU4F3 PPP1R3A PPP1R3G PRDM7 PRELP PRTN3 PSKH2 PTGDR2 PTH RAMP1 RBM15B REELD1
RHOXF2B RNF148 RRP1B RSPH10B2 S100B SCN3A SERPINB13 SHCBP1L SLC22A25 SLC25A14 SLC28A2 SLC2A5 SLC38A12 SLCO1C1 SPACA3 SPMIP2 STKLD1 SULT1A4 SYT15 TAGLN TAS2R40 TAS2R43 TATDN3 TCP11X2 TEKTIP1
TFAP2A TG THEM5 THEMIS2 TIGD3 TLR1 TMEM156 TMEM176B TMEM270 TRAF7 TRIM50 TRMT2A TRPT1 TSEN2 TXLNB TXNDC8 TYRP1 UBA7 UBXN10 VSIG10 VTN VWC2L WNT16 ZMPSTE24 ZNF33A
ZNF366 ZNF670 ZNF831 ZXDA
